Gene set: AC-55-GO91_0.1uM
Species: Homo sapiens
Database: Harmonizome dataset NIBR DRUG-seq U2OS MoA Box Gene Expression Profiles
Description: Dose=0.1uM, Acetamide, N-[5-[3-(1H-imidazol-1-YL)-4-(methylsulfonyl)phenyl]-4-methyl-2-thiazolyl]-, lipid kinase inhibitor;Phosphatidylinositol 3-Kinase (PI3K) Inhibitors targeting PIK3CG (Novartis, 53429448)
Link: https://pubchem.ncbi.nlm.nih.gov/compound/53429448
Set type: drug perturbation
Association: gene-drug perturbation associations by differential expression of gene following drug perturbation
Measurement: gene expression by RNA-seq

Increased expression (40):
RPS14, RPS27, MT1E, S100A2, COX8A, RPL37A, ROMO1, RPL35A, S100A6, MCM4, NDUFA9, RPLP1, RPLP2, COX6B1, RPL18, FAU, C19orf33, MLF2, RPS13, RPL38, ATOX1, RPL18A, RPL41, NDUFB10, RPS19,
NDUFA11, RPS29, DNAJC9, GSTP1, PABPC1, NDUFA3, UQCR10, AP1S1, EIF5AL1, BOP1, MYL12B, RRP9, SNRPB, SSR4, UQCR11

Decreased expression (13):
- SENP1 (SUMO specific peptidase 1)
- MAGED1 (MAGE family member D1)
- SRD5A1 (steroid 5 alpha-reductase 1)
- MCM3 (minichromosome maintenance complex component 3)
- RPS4X (ribosomal protein S4 X-linked)
- MYL6 (myosin light chain 6)
- LRRC37B (leucine rich repeat containing 37B)
- DHRS2 (dehydrogenase/reductase 2)
- PHGDH (phosphoglycerate dehydrogenase)
- PKM (pyruvate kinase M1/2)
- RPL11 (ribosomal protein L11)
- ZMPSTE24 (zinc metallopeptidase STE24)
- PPM1G (protein phosphatase, Mg2+/Mn2+ dependent 1G)
